# Clopidogrel-400 mg/kg in Corn Oil-Rat-Bone marrow-0.25d

Organism: Rattus norvegicus
Source: Enrichr library DrugMatrix
Set type: genes differentially expressed in rat or human cells and tissues after a compound
Resource: https://ntp.niehs.nih.gov/drugmatrix/

Up-regulated or higher (291):
Kat2b, Fam120a, Atp6v1a, Tmem50a, Usp33, Tlnrd1, Tbce, RGD1564906, Hip1r, Rps8, Ssb, Msl3, Kel, Uba2, Txnip, Fundc1, Ankmy2, Tyrobp, Ndufb7, Nudt16l1, Bpgm, Zmat2, Mkrn1, Hmbs, Atg101,
Rpia, Col1a1, Tacr1, Shmt2, Lyl1, Baz1b, Yrdc, Gusb, Yju2b, Popdc2, Mphosph8, Spats2, Ankrd10, Pyroxd2, Mthfd2, Tmem256, Hmga2, Nup210, Otud4, Hbs1l, Saal1, Prps1, Ubl3, Gbe1, Slc30a9,
Dync1li2, Asb8, Hmgn1, Ttc13, Mfn2, B3GNT1, Fam98c, Skap2, Ccdc12, Tcp11l2, Hnrnpm, Psmd13, Sptlc1, Cmss1, Haus4, Cdh1, Psmb4, Cox14, Pan3, Atg16l1, Cic, Mtarc2, Rbm22, Stat2, Asb6,
Kcnn4, Zc3h15-ps3, Rps6, Carhsp1, Pacc1, Cnppd1, Smg9, Fn3k, Cyp2u1, Prr13, Med1, Rnf19a, Psmd2, Xpo7, Atp6v0b, Tada1, Cdipt, Osgep, Arrb2, Rassf5, Tsen34, Urod, Racgap1, Smarcc1, Rbbp6,
Rassf4, Hdgfl2, Sap18, Mvd, Sf3b2, Luc7l2, Ece1, Nlgn2, Trappc13, Fbxo7, Gle1, Thap3, Ip6k1, Bnip3l, Sdcbp, Rps3a, Sparc, Rbm17, Dnajc15, Zfp868, Rbm8a, Sirt7, Gmfg, Uqcrc2, Ndufa3,
Ap2m1, Vamp4, Isca1, Vdac2, Wdr13, Gpcpd1, Ndufb8, Vps4a, Spns1, Mmp2, Cib1, Fth1, Psmc2, Dennd6a, Arl2bp, Pacsin2, Dhx38, Ghdc, Nsmaf, Psme4, Ypel3, Actl6a, Adora3, Lig4, Rsad2,
Tmod1, Tubb4b, Itpa, Hnrnpk, Cwc27, Fancd2, Park7, Zfp219, Tmed9, St3gal6, Tpm2, Cr1l, Cln6, Cdc50a, Cerk, Serbp1, Asic3, Cdk11bl1, Alas2, Cnot10, Laptm5, Ncbp1, Mknk1, C1qa, Dennd4b,
Cdk1, Glul, Gpbp1, Rbbp7, Ythdf1, Abi1, Mta2, Klc2, Rnpep, Hypk, Gpsm3, Lypla2, Cdca8, Eri1, Mavs, Msl2, Flna, Rbpms2, Ctnnal1, Ptp4a3, Son, Ncoa1, Cops4, Rnf10, Rnf139,
Jak3, Cdkn2c, Mcm3ap, Commd8, Armc5, Diaph1, Zfand6, Dhx16, Stmn1, Stn1, Hmgb1, Itm2c, Prph, Ccdc22, Psmb3, Pts, Xpo1, Ube2j2, Kansl2, Pecr, Morc3, Abhd8, Ankrd13c, Tmem134, Rsrc2,
Chmp5, Arrdc1, Mmp14, Atp6ap2, Syvn1, Clk4, Angel2, Casp2, Rfc1, Rpl21, Ndufa5, Stk38, Git2, Akap17a, Adam15, Gstp1, Hrg, Cep85, Eif3h, Serpini2, Mier1, Tcp1, Smap2, Ikzf5, Mgmt,
Foxa3, Gata1, Mrpl28, Sert1, Coq7, Pum3, Sike1, HIAT1, Uqcrh, Sms, Nufip1, Nsun2, Fbxl3, Spop, Kmt5c, Sart3, Arl4a, Fip1l1, Gripap1, Ube2r2, Klc1, Cenpt, Dis3l, Rpl32, H1f0,
Mif, Prmt2ip, Rbm10, Ints13, Nme1, Glod5, Mrps35, Acsl4, Tmod3, Trim35, Jchain, Baat, Atg12, Zdhhc16, Pik3cd, Ptpn6

Down-regulated or lower (309):
Fcnb, Taldo1, Ppp1r9b, Ldhal1, Cul3, Psmb7, Ppp1ca, Atp2b1, Inpp5b, Btf3, Myo1g, Ccna2, Cd74, Stmp1, Acta2, Snx3, Rpl6, Tln1, Ldha, Mpst, Emb, Selenop, Fmnl1, Rab11b, Psma6,
Snw1, Rhog, Csrp1, Dynll1, Nkg7, Ankrd46, Vps25, Cd37, Rps20, Hipk1, Dus1l, Psme3, Lbr, Adgre5, Ube2f, Hck, Lyz2, Nudt21, C1qc, Ppp2r1b, Rps15, Cxxc5, Psmc5, Tmed2, Ybx3,
Rpl29, Ca2, Lamp1, Npy, Hsbp1, Nptxr, Nnt, Hspe1, Atp5f1d, Arhgdib, Ywhah, Prdx2, Fcmr, Pnp, Sumo3, Igfbp5, P4hb, Snrpb, Eef1e1, Bcap31, Gabarap, Tfam, Apoe, Septin5, Rb1,
Cnn2, Ptpa, C1qb, Msrb1, Ahcy, Akr1a1, Srgn, Pfdn5, RT1-Da, Ube2b, Gspt1, Grk2, Iqgap3, Psme1, Nxt1, Atp5f1c, Mag, Hnrnpf, Pdia3, Ctsz, Degs1, RGD1561181, Tram1, Minpp1, Cmtm7,
Lcp1, Hp, Hprt1, Brd2, LOC366772, Rps5, Dmac1, Bsg, Vdac3, Hspa5, Uso1, Coa5, Bri3, Lrg1, Gda, Trir, Eif4a1, S100b, Cdca4, Bckdk, Acp5, Tmcc2, Supt16h, Grn, Slc7a12,
Pcna, Plac8, Abcb10, F5, Rps17, Btg2, Ibsp, Eif2s2, Sub1, Snrpa, Alox5ap, Ypel4, Mpp1, Selenof, Tuba1b, Cnot8, Rnaset2, Hmgb2, Wbp2, Hal, Eif4e2, Phospho1, Bst1, Rab5if, Tubb5,
Cyb5a, Fcna, Cd48, Slc25a3, Calm3, Usp7, Ctsd, Ppp1cc, Lcn2, Srsf5, Prdx1, Swi5, Cdc25b, Ddx6, Mgat1, Tsc22d4, Psma1, Prg2, Psma5, Tpt1, Eif4ebp1, Tprg1l, Copa, Vim, Sh3bgrl3,
Anp32e, Atp5pb, Hnrnpa1, Dstn, Cyp1a1, Cope, Cops9, Pgk1, Mbd3, Calm2, Hopx, Nedd4, Ethe1, Rpl10, Ceacam9, Cnp, Pabir1, Arpc1b, Il2rg, Myh9, Dhrs1, Cstb, Prpsap2, Rpsa, Gdi2,
Dot1l, Selenow, Tmem14c, Micos10, Ncln, Ebf1, Farsb, Ndufb5, Hmox1, Rps19, Dazap1, Pklr, Rfwd3, Cnpy3, Txn1, Pole4, Kcna2, Ssr2, Cd63, Pgls, Slpi, Atp5mc2, Atp5f1a, Ppp1cb, Smad5,
Cdc42, Babam2, Ucp2, Faap24, Ccni, Hk1, Ssrp1, Hemgn, LOC685548, Slc48a1, Serp1, H2ax, Sdhd, Mau2, Atp6v1c1, Dusp7, Lage3, Mrfap1, Pcbp1, Tpm4, Hspa8, Nop53, Herpud1, LOC100910973, Dhrs11,
S100a4, Rpl10a, Nap1l4, Cfl1, Sec11a, Rps11, Muc17, Rnasek, Tmbim6, Khk, Fermt3, Idh3g, Ttyh3, Ostf1, Isy1, Cox5a, Npc2, Npm1, Slc4a1, Srsf11, Aurkb, Dek, Serf2, Ndufb10, Ndufs7,
Ctbp1, Wipf1, Rps10, Raly, Maf1, Trak2, Smim14, Rack1, Dusp2, Smc1a, Rrp7a, Copz1, Papss1, Arf5, Rnf7, Tfdp1, Gpha2, Lgals3bp, Vps51, Cndp1, Rpl23, Cox7b, Pglyrp1, Atp1b3, Ltap1,
Dohh, Sypl1, Psmd3, Srm, Trim28, Fech, Alox15, Ppp1r18, Cycs
